# Pmp22 OE mouse GSE1947 sample 945

Organism: Mus musculus
Source: Enrichr library Gene Perturbations from GEO
Set type: genes differentially expressed after knockdown, knockout, mutation or overexpression of the named gene
Resource: http://www.ncbi.nlm.nih.gov/geo/

Up-regulated or higher (303):
Maz, Rpl36, Atp5mj, H2az1, Rps18-ps6, Prdx4, Ifitm3, Rps27l, Bmp15, Rps19, Elovl5, Smc2, Hmgb1, Eif1b, Slc44a1, 1700073E17Rik, Snrpd2, Ltbp4, Rabggtb, Snhg1, Rpl34, Slc22a1, Gabarap, P2rx7, Bgn,
Rpl37, Slc6a6, Smim14, Hdgf, Rab5if, Sec13, Dbi, Gcm1, Ostc, Ilk, Adh1, Septin9, Ptms, Rpl21, Cstb, Cd99, Fkbp3, Atp5pf, Erh, Col8a1, Ccnd1, Fos, Coro1c, Rpl19, Abracl,
Tuba1b, Nhp2, Gm10709, Lgals1, Hmgn1, Morf4l2, Set, Tnfrsf21, Sdhc, Rpl10, Ptov1, Amd2, Sec11a, Copb1, Mlf2, Anxa6, Axl, Postn, Pou3f1, Ubb, G3bp1, Rpl7a, Gnai2, Ldha, Pcna,
Clec3b, Tmed10, Lypla2, Rplp1, Kif22, Rpl39, Mrpl52, Rps3, Tomm7, Rps15a, Pdgfa, Tle3, Psmd6, Rae1, Capzb, Tpm4, Tomm34, Cdc42se2, Psmc6, Col18a1, Ppp1r18, Pdap1, Tpm1, Tmsb10, Arf4,
Notch1, Akr1b1, Emp3, Pcolce, Rps23, Mmp14, Rbm3, Clptm1, Hsd17b11, Sec61g, Rfpl4, Krt35, Rtraf, Cfl1, Angptl2, Vamp5, Rarres2, Cmpk1, Arpc1b, Pnrc2, Cst3, Kif23, Nip7, Rpl18, Aurkb,
Gstm6, Arl2bp, Snrpe, Romo1, Emc10, Krt10, Glo1, Aimp1, Ddah2, Rpl8, Gng5, Gnb2, Sox2, Nudt19, Rpl12-ps1, Uqcrq, Psma3, Hba-a1, Mrpl51, H2az2, Psmb7, Cadm1, Ccnb2, Rbbp4, Taf9-ps,
Atxn7l3, Gstp1, Selenos, Calr, LOC674800, Psma4, Rpsa-ps10, Plp2, Hmgb3, Psmc4, Rps2, Cdk2ap1, Ppp1r14b, Snhg5, Clps, Ednrb, Plxnd1, Rpl22l1, Vkorc1, Cdk1, Rpl41, Slc9a8, Rpa3, Creb3l1, Sox10,
Zfp36l1, Plk2, H2ac6, H1f2, Jund, Rps11, Atp5f1c, Id2, Hbb-b2, Tmem167, Ppia, Ctnnb1, Txn1, Pfn1, Cox17, Rbbp7, C5ar1, Rps5, Rps3a1, Tbxas1, Tfr2, Akr1b8, Capza1, Cox7b, Cox7a2l,
Ran, Ccnd3, Rack1, Gm7426, Hint1, Anapc11, Calm1, Ubl3, Uqcrb, Id4, C1qc, Hdgfl1, Ece1, Lmna, Crip1, Gapdh, Arhgdia, U2af2, Adam11, Litaf, Basp1, Ctss, Anxa1, Spata13, Ndufa2,
Btg1, Il10rb, Rps26, Srp9, Tagln2, Akr1a1, Ect2, Fbln2, Anp32b, Lmx1b, Ckb, Tubb6, Cbfb, Ankzf1, H19, Tmem234, Rpl28, Psat1, Uqcr10, Med22, Arhgef28, Rpl14, Midn, Htra1, Sdhaf1,
Ftl1-ps2, Ddit4, Gsk3a, Atp5c1-ps, H2af-ps2, Tmem250, Gm10845, Sumo3, Gorasp2, Sat1, Cd63, Fscn1, Dpm3, Rps27rt, Apoe, Wbp1, Suclg1, Mad2l1, Cdk4, Cdkn1c, Marcksl1, Rps10, Atp5if1, Tfap2a, Gm15772,
Cops9, Clcn5, Akirin2, Emp1, Gpc1, Nav2, Gm7367, Hsf4, Rps17, Sumo1, Ndufb11, Rpl23a, Sox4, Furin, Prdx1, Sh3bp1, Srsf2, Esd, S100a4, Ly6a, Arf1, Snx3, Banf1, Ephb3, Gypa,
Polr2l, Bsg, Sec61a1

Down-regulated or lower (297):
4833439L19Rik 9530068E07Rik AA408396 Abcd3 Acaa1a Acly Acta1 Adam10 Adipor2 Ahcyl1 Ahnak Alad Ank Ankrd46 Arfgap3 Arl1 Arl6ip1 Arln Arpc1a Arpc2 Art3 Arxes2 Asah1 Ash1l Atf4
Atp1b3 Azin1 B2m BC026585 C78339 Capza2 Cav1 Cd164 Cd24a Cd81 Cd9 Cdc42 Cdc50a Cdkn1a Cers2 Chp1 Clcn3 Clk1 Clptm1l Cltc Col13a1 Col14a1 Col1a1 Col3a1 Col4a1
Col6a3 Colq Cpe Cpeb2 Crip2 Cryaa Csrp2 Ctsd Cuedc2 Cul3 Cyb5a Cyp51 D430019H16Rik Dag1 Dcn Ddx17 Degs1 Dhcr24 Dnaaf10 Dnaja1 Dock9 Dstn Dynll1 Dynlrb1 Efhd1
Egr2 Eif1 Eif4a2 Eif4g2 Elovl1 Elovl6 Emid1 Emp2 Epb41l2 Erbb4 Etnk1 Evi5 Fabp5 Fads1 Fasn Fcgrt Fdft1 Fdps Fgf1 Fth1 Fut8 Galnt6 Gatm Gdf5 Gfi1
Glod4 Gm14743 GM19491 Gnai1 Golga7 Gpc3 Gpm6b Gpr137b-ps Gpr37l1 H3c14 Hif1a Higd2a Hmgcr Hmgcs1 Cpd Hras Hsbp1 Hsd17b12 Hsd17b7 Hsp90b1 Hspa8 Hspb2 Idh1 Idh2 Idi1
Ikbip Il16 Il2rg Itga6 Itm2a Itm2b Itpkb Ivns1abp Jam3 Kcna7 Kcnk1 Kif5b Kras Lama2 Lamb1 Lamc1 Lamp1 Ldhb Ldlr Limch1 Lin7c Lmo4 Lss Mal Map3k2
Marchf6 Mat2a Mir686 Mlec Mpdz Mprip Mpz Mrps12 Msmo1 Mt1 Mt2 Myh4 Myl1 Myl2 Myo6 Myo9a Myrf Nab1 Nacc2 Nckap1 Ndfip2 Ndrg1 Ndufa13 Ndufb7 Nedd4
Nes Nfatc1 Npc1 Npc2 Nras Nrep Nsdhl Nudt4 Nup188 Oga Ogn Omt2b Osbpl5 Ostf1 Pabpc1 Papss1 Pcsk1n Pcyt2 Pdha1 Pdhb Pea15a Peg3 Pgrmc1 Ccn3 Pnkd
Pomc Mbp Prkar1a Prss12 Prx Ptpre Ptprs Pttg1ip Pmp22 Qki Rab2a Rab33b Rab5a Rap1gds1 Rdx Reep5 Retreg1 Rhoa Rnf11 Rnf13 Rnf141 Rps13 Rs1 Rsrp1 Rtn3
Rtn4 S100b Sar1a Saraf Sbds Sbf2 Scarb1 Scd1 Scd2 Sec23a Sema3b Septin2 Serpinc1 Sesn1 Sgce Sh3bgrl Sirt2 Slc12a2 Slc25a1 Slc25a20 Slc3a2 Slc41a1 Slc72a1 Slco3a1 Slmap
Smdt1 Sncg Snrp1c-ps2 Snx13 Acat2 Son Sorbs1 Sowahc Spn Spop Sprr1b Sprr2g Sprr2j-ps Sptbn1 Sptlc1 Sptlc2 Sqle Add1 St6gal1 Stmp1 Strn3 Stx7 Sypl1 Tg Tiparp
Tkt Tlcd4 Tm7sf3 Tm9sf2 Tmed7 Tmem134 Tmem245 Tnfaip8l1 Tnnt1 Tnxb Tuba1a Ubc Ugt8a Unc119b Vwa7 Wdfy2 Xist Ybx1 Yes1 Zdhhc9 Zfp94 Zfr

Study: GSE1947
